Set: CRCGN010_HEPG2_24H:G16
Species: Homo sapiens
Database: Harmonizome dataset Carcinogenome Chemical Perturbation Carcinogenicity Signatures
Description: withaferin-a 2.5 um perturbation at 24 h in HEPG2 (Carcinogenome)
Set type: small molecule perturbation
Association: gene-small molecule perturbation associations by differential expression of gene following small molecule perturbation
Measurement: gene expression by L1000 assay

Increased expression (1000):
UBQLN2, ABHD4, FOSL1, TXNRD1, KLHL21, HMOX1, MCOLN1, TIMP2, CIAO3, GFOD1, FRS2, SQSTM1, P4HA2, NR1H2, CDPF1, ABCC5, H2BC12, ARL4C, LCN2, HSPA1A, TIPARP, KDM3A, ZFP36, TESK1, GFPT1,
PPARG, RNMT, TWF2, NPC1, CHMP6, H2BC21, CTNNAL1, UBE2L6, HSPB1, YPEL5, CNPY3, DNAJB2, NOTCH1, CLPX, BLCAP, MEST, GPATCH8, CBR1, GADD45A, TERF2IP, DDIT4, ALAS1, LYN, TXNL4B, P4HTM,
MALT1, GNAI1, PTPN1, TEX10, IGF1R, PIK3CA, BAG3, TSC22D3, TES, RNASE7, ATP11B, GOLT1B, HSPA1B, OSGIN1, ADI1, FUT1, ETV2, ROBO3, CARMIL1, PTK2, ROM1, DYRK3, PRKCD, ELF4, RMC1,
TM9SF2, TBPL1, IGF2BP2, KITLG, OSER1, BDKRB1, RIOK3, TBC1D15, EED, KDM5A, LGMN, FOXD1, FZD1, CLDN11, GPATCH2L, USP3, HERPUD1, RUSC2, DNTTIP2, FOXO4, MOCS1, OFD1, EDN1, KCTD5, TMBIM1,
CAB39L, JMJD6, CTSD, NUP58, CABP2, UFD1, BAMBI, ANKRD12, SUV39H2, KEAP1, DIPK1A, CD9, ZSCAN26, LIN37, MAFG, IQGAP1, MAD2L1BP, IGHMBP2, PITX3, GDAP2, MAP1LC3B, IL1B, GUCY2D, DNAJB1, DNM1L,
LRP12, BPHL, SLC38A12, TCF15, HERC6, MTCH1, CDK7, LHFPL2, TP53BP2, IFNAR1, GHR, CENPQ, GTF2E2, CTSL, STX4, TBCC, DNAI4, CLK3, ELL, BRSK2, NHERF4, NPDC1, RXFP3, ABCF3, GPATCH3,
ZNG1A, PPP1R13B, HSF4, CHAC1, HMX1, PPP2R5A, P3H2, MTHFD2, IFRD1, PLA2G4A, ZNF362, GRAPL, HCN4, HDAC5, PRKCQ, CRYBB1, MMAB, STYK1, SMIM40, CD2AP, QPCTL, FZD2, MUC1, PI4K2A, GNAT1,
HIC1, DNAAF8, GMPR, NRDE2, ICAM5, PPP1R15A, C6orf89, HTRA1, FABP2, CRABP2, TULP1, DHRS3, HINFP, FOXN1, PSMD2, HSPA6, ZNF394, TRIB1, MC3R, NCOA3, MAP7D1, SPTLC2, PDLIM1, TUFT1, H1-2,
RIPK1, WDR47, CALHM2, DNAJB4, RASAL2, BLVRB, AMN, ST8SIA2, KLHL24, GJC2, BBC3, HPSE, NTRK1, KHDC4, CLDN14, EN1, OPRD1, LOC128125814, FICD, NSUN3, TTC21B, PSMD9, SH3BP5, ZNF34, WLS,
GATA3, TP73, PAQR5, PTK2B, PHF1, LBX1, BRF2, GRN, IL3RA, MAST2, MOSPD1, PPP2R5E, IFNW1, ANKRD37, CELF3, MAGIX, UNC93B1, AIFM2, PLEKHM2, SSTR3, HRK, DHDDS, NPFFR1, CAPN1, MAFF,
CTNS, ARIH1, NMU, WNT5B, BMP3, CNTNAP3B, CYP11B2, TBX5, ULK1, SCRT1, NDRG1, CIRSR, MAPKBP1, PCDHGA11, EXOC6B, GALR2, ANXA11, USP7, TUT7, CSNK1G1, GAS6, AIPL1, SCN1B, IPO13, KCNC4,
SPIN2A, ARFIP2, GRK1, FABP3, STK38, PTPN14, SDK2, PGRMC1, DSE, RB1CC1, TBXA2R, ATG14, ZNF154, EMC3, FOXO3, CAPN11, PLEKHO2, RBKS, ALOXE3, ZBTB3, ATF3, POLR1D, PICK1, ARHGEF2, SLC9A3,
SEC14L4, SAYSD1, SERTAD2, VAMP7, SOX15, SACK1E, CD226, PLCH2, CCNL1, MVP, ZNF557, NME8, MYL7, ATOSB, MYCT1, PLEKHH3, OR7A10, PTCRA, UBXN7, FOLR3, TEF, SMAD3, MAP3K14, YIF1B, CLDN8,
SIRT7, SPATA17, TNFRSF11A, COL19A1, SPI1, MKLN1, RNF25, FOXC2, APBB1, YTHDF1, DSTYK, ABL2, SLC3A2, NUP153, ETS1, SNAI2, FOXB1, GJA9, KCNB2, ZNF589, F11R, RIN1, PRKX, ARMCX5-GPRASP2, OVOL3,
GNRH1, CPLANE2, BARX1, NFKBIL1, EIF5A2, ATP6V0A1, OMP, CLIP4, SERPINB2, GJB5, TMEM265, P2RX2, CD55, TMEM242, GBA1, NEU2, PMAIP1, NGF, SOCS2, WBP2, NTN1, RELB, SLC10A3, MICA, CACNA1B,
SCPEP1, PLP2, POU6F2, PLA2G2F, LRRC8E, PHKG1, GPR162, XCR1, CNGA1, GPR87, CCDC121, TEX12, ARVCF, SEMA7A, LINS1, RND3, LHB, BPGM, FGF22, GNAT2, ST7L, TPD52L2, TIMM50, SLC6A9, MLLT11,
CCDC71, RNF11, PIAS1, PELI1, XPO4, JUP, VDR, PYGO1, GPC1, IL22, ULBP2, CSF1, LRRN2, FOXD3, PCYT1A, RAB3B, FOXL1, STK10, GCC1, TMUB2, EMP1, CAMSAP2, KRT9, GABRP, CYB5R1,
CABYR, PPARD, CALCOCO1, VN1R1, CASR, ZNF212, EFNA2, SHOX2, ZNF322, ALOX12B, EFCAB6, PIGA, KCNE1, RBM22, PROCR, ZBTB7C, ZNF35, VPS37B, CFAP46, SCN4A, CLCN4, CAVIN1, S1PR5, ADGRD2, ADM,
TULP3, AGRP, ADAM11, SNCG, LSG1, ANXA1, ERN1, ZFR2, KLHL25, ABI1, DYNC1LI1, GPR63, PRDM8, H2BC6, ZNF234, TAF13, IQCB1, CDC25A, GABPB1, GPRC5D, CYSLTR1, PSORS1C1, SPINK1, EPX, ARL4D,
TBX4, PNMA3, IL11, PRRG4, UNKL, KRT13, GCLC, MS4A2, SMIM8, FGF16, ANKRD11, SCGB2A1, LCOR, GSC2, MBOAT7, PRR15L, UBR2, SEMA6C, FSCN2, VRTN, BTAF1, TACR3, TLR3, GAN, PHLDA2,
DLK2, CHRFAM7A, EXTL1, PKD2L2, CABP5, HROB, LTB, CCL1, H2BC17, CHIA, TREM2, ZFAND5, TPSD1, ADRA1B, ZBTB6, PITPNM3, JHY, H3-4, NOL3, MYZAP, PLD2, MTERF4, GPR50, RALA, H1-5,
VSX1, VGLL1, ZNF75D, ZNF771, MSH4, TCIRG1, ZFPL1, CRYGA, CMKLR2, ZNF215, DYNC2H1, HOXA2, CRCP, LHX5, TFIP11, HLA-DMA, MCOLN3, VPS50, CPB1, DNAJC6, TRAK2, ADAM20, TAX1BP1, SART1, TRAPPC6A,
CRYBA4, NXPH3, PTPRK, KRT15, ZFAND3, HOXA1, GNB1L, KRT5, ZNF674, ALAS2, PF4V1, FMNL1, SAMD4B, VSTM4, PRRG2, UBAP1, PRDM9, KIAA0513, UPF3B, FGF5, MKRN1, MYO9A, SLC2A11, DRD3, BNIP3L,
VSIG2, RHCE, KLRB1, PPP3CC, IQSEC2, VENTX, MLNR, IL26, CPLX3, GMEB1, SLCO3A1, EMX1, SEMA3D, EZH1, KCNJ3, TRIM56, CYP11B1, ODR4, PHEX, LIM2, CEP97, RPGRIP1, BEST1, NOX3, MEAK7,
TFG, ALKBH1, NPRL2, SPSB1, CLIC2, NPAS1, OPN1SW, PRLH, PRDM10, ABCB9, SENP5, NDEL1, ATP2C1, NPPB, NEUROG1, FZD7, IKBKG, IL37, IL36R, GNB3, HAND2, RCE1, UCP3, USP6NL, PACSIN1,
CFAP45, PRSS22, STX5, CDK3, ATG3, MYH15, SPSB3, PERP, KCNA2, NPIPA6, HOXA3, CNTN5, ERO1B, PIR, PTGDR2, PSPC1, GP9, ZBTB22, ITGA5, VPS39, CAB39, AANAT, KCNH6, CIC, ALX4,
ARID4B, HSD3B2, JUN, UBE2H, BLNK, AHNAK, MECP2, ZNF609, ATP6V1E1, GABRG3, HOXB8, PTPN21, NPBWR2, TMEM59L, RASA4B, CDKL5, TCP11L1, IL18BP, GPR161, NVL, TMEM143, PDGFB, MAPRE2, INSRR, LRRK1,
FFAR3, IMPG2, MSX2, ZNF574, MAGEC3, DAPK2, PHTF1, GPR25, CDX4, NKX2-8, MYLIP, LARP6, KIFAP3, APOBR, ELK4, GCLM, RAX, SLC2A4, ZNF384, STARD8, EGF, TEX28, DUSP11, ITGA2B, OR2J2,
NMBR, B3GALT4, HBP1, NPHP1, S100A3, SSTR2, PDE6A, MTNR1B, RASSF1, ACOXL, YIPF3, NEUROG3, SOWAHC, KAT2B, ERC2, DHRS7B, ZBTB43, OVOL1, KIF17, ARC, UPK1A, KIF24, YAP1, AP5Z1, STAM,
CCDC33, B3GALT5, RHBDF1, RNF10, NAV3, ZNF324B, CYP1B1, DRC3, EEF1AKMT4-ECE2, MED8, CRYBG2, ATP1B4, CYP26A1, BNIP1, ACTN3, GHSR, GAD1, HLA-E, RAD51B, CHMP1B, CASS4, TFAP2A, ELANE, EXT1, BCAS2,
MINK1, IL9, WASHC5, TMEM140, EXO5, CLCN7, ADGB, GABARAPL1, ANKRD10, DAGLA, CRX, GLRA3, RFX1, B3GALT2, APOBEC3F, CD37, FEZF2, ISCA1, DRD4, TFDP2, RTN4, ADAM23, PPIL6, OPN1MW3, MED25,
AMH, TRMT2A, CYP1A1, MYH7, TMEM223, KRT12, HCRTR1, CEP41, RAD21L1, UBE2A, PRKAG2, CTDP1, ZNF804A, TSPO2, ZNF701, FSHB, FAAP20, PRDM13, FOXD2, GCM2, SEMA3E, OPA3, RFPL1, OR7E24, GJA5,
ZBTB33, SLC35A3, RGS20, ELOVL4, NHLH2, TRNAU1AP, PTTG2, RNF44, KLHL27, ZNF81, ANKRD1, KIAA0408, GPR15, HSPB3, MEF2C, ANKS1B, RIC3, TRPM8, CCNA1, STEEP1, KLF8, USP53, MXI1, CLCF1, FBXL18,
LDAF1, CORO2B, UCP1, DOT1L, KRT36, SSBP2, RLN1, TTC23, RIPPLY2-CYB5R4, IKZF4, UGDH, CCDC144A, NEUROG2, OSBPL1A, BLTP3B, GPR31, BICRAL, CLN8, MMP7, CYCS, TPRA1, ATG12, CCKAR, ZFPM1, RASA4,
CHRM4, RGCC, AGPAT4, PDZD7, SMNDC1, CLTB, SMURF1, YEATS4, ADCYAP1R1, OSBP, GATA1, LRFN3, TRPV5, ALPK3, ATP6V1H, FRMD4B, ST14, RFX4, EDC3, ZFC3H1, FGF8, NKX2-5, SLC25A28, TRIM11, FBXW10B,
POU4F3, PNKD, ANXA2, ATP4B, SERPINB13, PTPRS, RPS6KA6, TRIM39-RPP21, BNC1, RPS6KB2, MAP2K3, USH2A, WBP11, KCTD9, CNKSR1, GJD3, KLHDC8A, SSTR5, H2AC6, MAMLD1, CRYGB, SERINC1, FURIN, TRPC5, BCAP31,
MAPRE3, HMGXB3, AGBL3, IMPG1, LFNG, SLC4A1, EPB41L4A, GEMIN8, SH3TC2, AMHR2, ACSM1, GABRQ, AARS1, RTL8A, GJA8, NHLH1, TAS2R13, KRT32, PDE12, FAABTP, SOX2, NPFF, A4GNT, SYNPO2L, DNAJC17,
PTGER1, DENND1B, SNAI1, RNF8, WNT1, PROZ, ADAM9, AHSP, PDCD10, SLC15A3, CACNA1S, NIPAL3, KLK10, PEA15, ZNF80, CYP2A13, OSBPL2, ALX3, LSM14B, KRTAP5-3, ANXA8L1, SPICE1, GCNT2, MCCC1, MBTD1,
NTN3, OGA, DNASE1L2, B4GALNT1, TAL1, SCGB1D2, AP4E1, MTRF1L, NUAK2, GATC, RABEP2, TRIM3, RLF, EHD2, GYPE, TRIM62, ZCCHC4, LAMTOR5, OR2B6, E4F1, BAZ2A, LMX1B, GNPDA1, IFNA5, DPF1,
IFT74, ATP1B1, CLXN, SNX16, ADAMTSL4, DOHH, TCF21, RAB3IL1, SPTBN4, PSMD11, GNAT3, PPL, MTMR14, LHCGR, CNGB1, RALYL, MYH1, FSHR, PPP1R2, MMP23B, SLC25A30, REPS1, GTPBP10, RBM48, ACTL6B

Decreased expression (538):
TIMM9, GLOD4, PLEKHJ1, ETFB, MELK, B4GAT1, INTS3, SLC5A6, C2CD5, RPIA, CDC20, MRPS16, PCCB, UBE3C, COG2, CNDP2, PSMG1, CCNA2, NNT, AKR7A2, CDK4, HEATR1, STUB1, THAP11, RUVBL1,
NISCH, GET1, NUP85, PCBD1, PGM1, LBR, HMGA2, STK25, POLR2I, TRAP1, ADO, STAMBP, CDK1, ENOPH1, TOP2A, PROS1, PLS1, ISOC1, TSEN2, SCCPDH, MRPL12, SUV39H1, PAFAH1B3, DSG2, POLE2,
NT5DC2, CRTAP, TARBP1, IARS2, LDHD, NUP93, CD320, COG7, ASCC3, DDB2, CCNB1, TLR4, PIP4K2B, ERBB2, CHMP4B, DECR1, ZDHHC6, GALE, PLK1, STMN1, PECR, UBE2C, DPH2, TIMM17B, MRPL19,
PDF, GNAS, HADH, NIPSNAP1, RSU1, MAD2L1, ACOD1, ARID5B, FKBP3, PYGL, MRPS2, TCTN1, PXMP2, KLHDC2, CCDC90B, PCK2, TFDP1, ATIC, SDHB, BLMH, TSPAN4, PSME1, MAP3K4, SLC25A13, ABCE1,
PKIG, GAA, MIS18A, AGL, PSME2, LRIG1, RBM15B, CDKN3, CEBPA, MYCBP, HSD17B10, TMED10, PGAM4, ASF1B, FAH, AGMAT, AKAP8, MYBL2, CRYZ, TRIP13, GCSH, PIK3R4, COQ9, MTA1, COG4,
RIOX1, MYLK, ITGAE, KIF14, PFAS, SLC35F2, PARP1, MARCKSL1, SACM1L, FAM216A, SKIC2, MRPL23, MAP4K4, MYL6B, ITGB1BP1, MXRA7, ACY1, DNAAF2, CSTF3, RPS4Y1, KANSL1, UROS, DNMT1, PPP2R3C, DLGAP5,
RXYLT1, GFUS, EDC4, GINS1, ZWINT, AIMP2, MTHFD1, WDR12, APEH, NPM3, IPO4, TSPAN6, LAGE3, UQCR10, FOCAD, CERS1, SLC35B1, ESD, PUS1, RBFA, HEATR3, CRELD2, MRPS7, URB2, PYCR1,
ECHS1, VTI1B, NIT1, ERH, POLR3K, DDX19A, ATP7B, HMGCS1, MTG1, TMX1, USP22, TPM1, MAK16, RNPS1, TFB1M, APRT, FAIM, IFRD2, TBC1D16, RPA3, NDUFA3, SUCLG2, DCPS, DERA, PCM1,
SLC30A9, MCAT, PIGF, STAP2, GEMIN6, NUTF2, PLCB3, MTCH2, CENPS-CORT, TRAPPC4, DHFR, TMEM147, MYH10, CPNE3, PEBP1, CETN3, BIRC5, COA4, EBNA1BP2, DAG1, NFIL3, TCTN3, TIMM13, PM20D1, SEC23A,
AURKB, SRMS, SSRP1, RWDD2B, SLC2A6, SUCLA2, C5, SCAND1, NARS2, NME4, SETD3, NEK4, MRPS33, PAXIP1, PRPF4, CASP3, DNAAF5, SPTAN1, ALDH1B1, FASTKD3, NELFB, ALG6, SOAT2, IMPDH2, ERBB3,
NRIP1, RPL36AL, MCF2L, SLC24A3, NUP133, RRS1, ELAC2, SLIRP, SIRT3, MAPK13, EHBP1, DDX3Y, FSTL3, PRCP, RTRAF, QDPR, ELAVL1, NPY, GALNT2, MGST2, NDUFS5, E2F5, PLOD3, HS2ST1, RNF130,
SLC37A4, BCS1L, TMEM97, UBE2G2, SMC6, TOR1A, ARMCX6, CCND1, ACTR1B, EMC8, ACP6, ERLIN2, CTPS1, CCNB2, MSL1, RPL36, CERK, RPRD1A, FIBP, CFAP20, TPX2, QTRT1, SLC7A5, CCT7, DDX50,
SORD, SEPHS1, ZDHHC4, ERO1A, UQCRQ, OXA1L, SCARB1, HMMR, TRAPPC12, HMGN3, PDSS1, TRIM9, FKTN, NUP54, GCDH, SLC25A11, WDR18, PIGK, TKFC, LSM5, SPDEF, VDAC1, LCAT, SMARCC1, NUDT1,
TIMM8B, SARS2, DHRS4, THYN1, SEPTIN8, CARHSP1, EMC9, CTBP1, GAMT, IPO5, SPG7, PUS7, XPO1, NEK9, FGFR4, NKX2-2, EIF5, MRPL4, BLOC1S1, MRPS17, AKAP11, ICAM3, AHCY, ACTR10, NCAPD2,
CMC2, R3HCC1, MTARC1, TCFL5, PDHB, METTL9, TIMM10, LRRC20, COQ2, NME1, PAQR6, DES, TTI1, MSH5, UXT, MRFAP1L1, TRIAP1, ISOC2, MZT2A, CX3CL1, TMEM33, DCK, CNIH1, SLC29A2, DVL1,
TTC27, ADISSP, CCDC86, SORL1, ZNF32, TNS3, PMS1, FZD4, NDUFC1, NEDD8, RPS27L, ZNF318, PHB1, PTGDS, ALDH18A1, MZT2B, NOC3L, GRSF1, LANCL1, ZMYND11, ARFGAP3, NDUFB2, NADK, TLCD3A, FAHD2A,
MYO10, GSTM2, PFN1, BDH1, ASGR1, CENPA, DIXDC1, NUDT15, PIH1D1, MCTS1, EIF4EBP1, RAB5B, SNF8, MRPL3, MTERF3, POP5, RPL26L1, ENTR1, OGFOD1, SLC27A5, GATD3, ANAPC1, FGL1, MTTP, MBTPS1,
COMMD10, FARP1, NCAPG2, SAMM50, PPM1G, TXNDC9, AASDHPPT, LRRC61, HMGN1, CYFIP2, PPARGC1A, BAX, ALG8, NBPF3, TGIF2, CCS, LMNB1, SPDL1, ATP5MC1, DROSHA, RPH3AL, POLDIP2, XPNPEP1, GEMIN2, TMEM106C,
PDSS2, DNAJC24, ERLIN1, DTYMK, STOML2, HDAC2, PAICS, CIAPIN1, CNPY2, SNU13, NUDCD3, SLC9B2, MRPS27, ATP5MC3, ENTPD6, AKT1, ACAA1, SLC9A8, TASOR, SNRPF, R3HDM2, KARS1, SH3D19, PDCD5, NDUFB1,
GTF2H5, ANKRD17, MRPL15, CYP2J2, HTR1F, KIF4A, LRPAP1, PRMT1, FDXR, ITPA, ABCG5, SYNGR3, TMEM258, CDCA8, MCM10, RPL36A, COX7A2, TNFAIP6, MAPK1IP1L, TMEM176A, CAND2, TSNAX, SLC2A9, MLYCD, MEOX1,
UBP1, RRP1B, ITGA7, ICMT, THTPA, ATRAID, EVL, CDK2, TMEM186, KIF11, TNFRSF21, FEN1, ZNF83, PDE3B, PIGP, GNPAT, UTP20, SPATA20, HAUS4, MDN1, PLGRKT, ACADM, ELP5, BLTP2, IBTK,
BARD1, HNRNPA2B1, SF3B5, RAB4A, PPP4C, PIPOX, LSM4, TESC, KIF15, TTC38, SUPT16H, CKLF-CMTM1, TM7SF3
